Gene list: CPC017 HEPG2 6H-tyrphostin ag 1478-10.0
Species: Homo sapiens
Database: Enrichr library LINCS L1000 Chem Pert
Set type: genes differentially expressed after treatment with a drug or compound
Resource: https://clue.io/

Up-regulated or higher (73):
- CHRNA9 (cholinergic receptor nicotinic alpha 9 subunit)
- AKR1C2 (aldo-keto reductase family 1 member C2)
- DAPK1 (death associated protein kinase 1)
- RETREG2 (reticulophagy regulator family member 2)
- DCAF10 (DDB1 and CUL4 associated factor 10)
- RPS6 (ribosomal protein S6)
- RRP8 (ribosomal RNA processing 8)
- ERLIN1 (ER lipid raft associated 1)
- CYB5A (cytochrome b5 type A)
- HBEGF (heparin binding EGF like growth factor)
- DGLUCY (D-glutamate cyclase)
- CLN5 (CLN5 lysosomal BMP synthase)
- UTP14A (UTP14A small subunit processome component)
- CCL25 (C-C motif chemokine ligand 25)
- GREM2 (gremlin 2, DAN family BMP antagonist)
- CYP2W1 (cytochrome P450 family 2 subfamily W member 1)
- FIS1 (fission, mitochondrial 1)
- RPA2 (replication protein A2)
- CYP2J2 (cytochrome P450 family 2 subfamily J member 2)
- JUN (Jun proto-oncogene, AP-1 transcription factor subunit)
- KIF5C (kinesin family member 5C)
- GDI2 (GDP dissociation inhibitor 2)
- ADH5 (alcohol dehydrogenase 5 (class III), chi polypeptide)
- C5 (complement C5)
- ATXN1 (ataxin 1)
- HTR5A (5-hydroxytryptamine receptor 5A)
- RBM15B (RNA binding motif protein 15B)
- BUB1 (BUB1 mitotic checkpoint serine/threonine kinase)
- MAIP1 (matrix AAA peptidase interacting protein 1)
- SNCA (synuclein alpha)
- CDH3 (cadherin 3)
- ZNF287 (zinc finger protein 287)
- CD40 (CD40 molecule)
- DNMT3L (DNA methyltransferase 3 like)
- POLE2 (DNA polymerase epsilon 2, accessory subunit)
- SSBP2 (single stranded DNA binding protein 2)
- ANO10 (anoctamin 10)
- TMEM109 (transmembrane protein 109)
- COLGALT2 (collagen beta(1-O)galactosyltransferase 2)
- TRMO (tRNA methyltransferase O)
- HSD17B11 (hydroxysteroid 17-beta dehydrogenase 11)
- NUP62 (nucleoporin 62)
- FDFT1 (farnesyl-diphosphate farnesyltransferase 1)
- CTDSPL (CTD small phosphatase like)
- AK2 (adenylate kinase 2)
- CROCC (ciliary rootlet coiled-coil, rootletin)
- ACTN2 (actinin alpha 2)
- SQOR (sulfide quinone oxidoreductase)
- ANP32A (acidic nuclear phosphoprotein 32 family member A)
- GCFC2 (GC-rich sequence DNA-binding factor 2)
- RNF34 (ring finger protein 34)
- RHOV (ras homolog family member V)
- COPS7A (COP9 signalosome subunit 7A)
- SZRD1 (SUZ RNA binding domain containing 1)
- CTDSP2 (CTD small phosphatase 2)
- ADCY2 (adenylate cyclase 2)
- DAG1 (dystroglycan 1)
- CUL5 (cullin 5)
- CPS1 (carbamoyl-phosphate synthase 1)
- HPRT1 (hypoxanthine phosphoribosyltransferase 1)
- SLC5A6 (solute carrier family 5 member 6)
- MTNAP1 (mitochondrial nucleoid associated protein 1)
- ASRGL1 (asparaginase and isoaspartyl peptidase 1)
- PRKAG2 (protein kinase AMP-activated non-catalytic subunit gamma 2)
- FERRY3 (FERRY endosomal RAB5 effector complex subunit 3)
- BMP7 (bone morphogenetic protein 7)
- C2CD5 (C2 calcium dependent domain containing 5)
- EPN2 (epsin 2)
- NXT1 (nuclear transport factor 2 like export factor 1)
- COQ8B (coenzyme Q8B)
- YJU2 (YJU2 splicing factor homolog)
- CDHR1 (cadherin related family member 1)
- CHEK1 (checkpoint kinase 1)

Down-regulated or lower (43):
CENPC, TAFAZZIN, SNTB2, ZNF79, CYP2E1, ZNF10, DNMT1, TSR3, HOMER2, ATP8B4, HUNK, SFRP1, DAXX, SEC61A2, AOX1, CTTN, AKR7A3, EML3, AMPH, TGM1, P2RY13, ARSD, EIF5A, HBB, HADHA,
PDE4DIP, PRPF18, FPGS, HFE, ZNHIT6, CNIH1, ANKRD36BP2, ZNHIT3, COL11A2, BCLAF1, ZNHIT2, ZNF783, CCDC25, MOG, PGRMC1, ISL1, CDC42, RAB11B
